Organism: Homo sapiens
Source: Enrichr library RummaGEO DrugPerturbations 2025
Set type: genes differentially expressed after treatment with a drug or compound
Resource: https://rummageo.com/

Up-regulated or higher (1120):
AADAT, AAK1, ABCA4, ABCB6, ABCC1, ABCC5, ABCD1, ABCG2, ABHD13, ABHD2, ABHD3, ABHD4, ABHD5, ABI1, ABL2, ACD, ACER2, ACKR3, ACO1, ACOX3, ACSL1, ACSS2, ACTR3, ACTRT3, ADA2,
ADAMTS1, ADCY6, ADCY9, ADGRG1, ADGRG6, ADORA2A, ADPGK, AEN, AGFG1, AGO4, AHCYL2, AIDA, AIFM2, AIG1, AK3, AKAP8L, AKIRIN2, AKR1B10, AKR1C1, AKR1C2, AKR1C3, AKTIP, ALAS1, ALDH3A1, ALDH3A2,
ALKBH6, ALPK3, ALS2CL, AMFR, AMIGO2, AMN1, ANKRD12, ANKRD24, ANKRD27, ANKRD52, ANKS3, ANO10, ANXA7, AOC3, AP1G1, AP1S3, AP2M1, AP3M2, AP5Z1, APP, APPL2, AQP3, ARAP1, ARFGAP1, ARHGAP27,
ARHGAP35, ARHGAP4, ARHGEF4, ARSA, ARSD, ARX, ASAH1, ASB4, ASCC2, ASF1A, ASPH, ATF3, ATG16L1, ATG4A, ATG4B, ATG4D, ATOSA, ATP1B1, ATP2A2, ATP6AP1, ATP6AP2, ATP6V0A1, ATP6V0B, ATP6V0D1, ATP6V1D,
ATP6V1E1, ATP6V1G1, ATP7A, ATP8B1, ATXN2, AUH, AVEN, AXIN2, B3GAT3, B4GALNT1, BABAM2, BAMBI, BBS12, BBS4, BCAS1, BCAS3, BCHE, BCL10, BCL11B, BCL2L1, BCL2L13, BCL6, BCR, BEND6, BEND7,
BICDL1, BLVRA, BLVRB, BNIP3, BNIP3L, BOC, BORCS7, BRD2, BRDT, BRK1, BROX, BSDC1, BTBD7, BTN2A1, BZW1, C11orf71, C2CD2L, C2CD3, C4orf50, C4orf54, CAB39, CACNA1H, CADPS, CAMK2D, CAMK2G,
CAP1, CARD14, CASK, CASP6, CASTOR2, CBR1, CBR3, CC2D1B, CCDC121, CCDC159, CCDC9B, CD59, CD68, CDAN1, CDC42BPB, CDK20, CDK8, CDK9, CDPF1, CEL, CELSR2, CEMIP2, CENPN, CEP170B, CEP20,
CEP85L, CEPT1, CERS2, CES1, CHORDC1, CHPF2, CIBAR2, CILK1, CINP, CLCC1, CLCN3, CLCN7, CLCNKB, CLDN10, CLIP1, CLIP4, CLK3, CLN5, CLU, CLUL1, CNGA1, CNGB3, CNKSR1, CNST, CNTNAP4,
COA6, COL5A2, COL6A1, COL8A2, COMMD10, COX11, CPEB2, CPEB4, CPNE3, CREBL2, CRELD1, CRYBG2, CRYL1, CSMD1, CSNK1D, CSNK1E, CSTF3, CTBS, CTIF, CTNNA1, CTSD, CTTN, CUEDC1, CUL4A, CYB5R1,
CYP39A1, CYP46A1, CYP4F11, CYP4F3, DAPK2, DBNL, DCP1A, DCTN5, DCUN1D5, DDR1, DDR2, DDX4, DEF8, DEGS1, DENND11, DENND1B, DENND1C, DGKD, DGKQ, DIPK1A, DLG5, DMGDH, DNAAF3, DNAJA2, DNAJB2,
DNAJB4, DNAJC25, DNASE2B, DNPEP, DPY19L3, DSTN, DUSP14, DUSP3, DVL3, DYNC1H1, EAF1, EARS2, EDRF1, EFNA1, EGF, EGLN1, EID1, EIF4G1, EIF4G3, ELFN2, ELL2, ELMOD3, ELOVL7, EMC1, EMC3,
EMC7, EME2, EML2, EML6, ENAH, ENGASE, ENTPD6, EPB41, EPB41L4B, EPHA1, EPHA10, EPHA6, EPHB3, EPHX1, EPS8L2, ERBB2, ERCC3, ERCC6, ERO1B, ERP44, ERV3-1, ESRP2, ETFA, EXOC7, F11R,
FAF2, FAM114A1, FAM135A, FAM13B, FAM162A, FAM174A, FAM177A1, FAM219A, FAM219B, FAM234B, FAM43A, FAM50A, FANK1, FAXDC2, FBXO2, FBXO22, FBXO24, FBXO28, FBXO36, FBXO42, FBXO44, FBXO9, FBXW4, FCAR, FDX1,
FECH, FEZ2, FGD6, FGFR1OP2, FHIP1A, FHIP2A, FLCN, FLG, FLRT2, FLYWCH1, FOSL2, FOXJ3, FPGS, FRMPD1, FRRS1, FTH1, FTO, FURIN, FXR2, FZD7, FZR1, GABARAPL1, GABARAPL2, GABRA3, GALNT1,
GALNT10, GALR2, GAREM1, GBA2, GBE1, GCC1, GCLC, GCLM, GCNA, GCNT2, GDAP2, GDF15, GDI1, GFM1, GIT2, GLYR1, GMIP, GNB1, GNG10, GNS, GOLGA1, GOLGA3, GOLGA7, GORASP1, GOSR1,
GPATCH4, GPNMB, GPR107, GPR155, GPR158, GPX2, GRB10, GRHL1, GRHL2, GRIK4, GRIK5, GRN, GSR, GSTA1, GSTA4, GTF2A2, GTF2H1, GTF2IRD2B, GTF3C1, GTF3C3, GUCD1, H2AC6, H2BC21, H2BW1, H3-7,
H3C7, H4C15, HADHA, HADHB, HBEGF, HDHD3, HEATR3, HEMK2, HERC3, HGD, HIF1AN, HIPK2, HIVEP2, HMOX1, HOXC13, HSP90AA1, HSP90AB1, HSPA1B, HSPA4, HSPA5, HSPB8, HTATIP2, ID1, IDS, IDUA,
IGF2R, IGIP, IGLON5, IKBKG, IL13RA1, IL17RC, IL36RN, INPP4A, INPP5A, INPPL1, INSIG2, INTS12, IP6K2, IQSEC2, IRAK1, IRAK2, IRF5, IRF6, ISCU, ITFG1, ITGB5, ITM2B, IYD, JAK1, JAK2,
JAKMIP1, JAKMIP3, JMY, KANK1, KATNIP, KBTBD2, KCNAB2, KCND1, KCND3, KCNU1, KCTD11, KCTD13, KDM2A, KDM5B, KEAP1, KIAA0513, KIAA1217, KIAA1958, KIF1B, KIF3B, KIF5A, KISS1, KLC3, KLF5, KLF9,
KLHDC8B, KLHL21, KLHL36, KLHL42, KPNA1, KRCC1, L3HYPDH, LACTB, LAMA4, LAMP1, LAMP2, LAPTM4A, LASP1, LATS2, LCOR, LDAF1, LETM1, LGALS8, LIMCH1, LIMK1, LIMK2, LIPH, LLGL1, LLGL2, LMF1,
LMNA, LNX2, LOC112694756, LPGAT1, LPXN, LRCH4, LRIG1, LRP10, LRP12, LRRC37A3, LYN, LZTR1, MACIR, MAFG, MAFK, MAGIX, MAGT1, MALL, MAN1A1, MAN2A2, MAN2C1, MAP1B, MAP2K4, MAP3K10, MAP3K13,
MAP4K4, MAP7, MAP7D1, MAPK14, MAPK9, MAPKAP1, MAPRE3, MARK3, MAU2, MBNL3, MDM2, MEAF6, MEMO1, METAP1D, MFAP3L, MFSD1, MFSD11, MFSD6, MGAT4A, MGST1, MIA3, MICA, MICU1, MID2, MIGA1,
MINDY2, MINDY3, MINPP1, MIX23, MKLN1, MLLT11, MLXIP, MOSPD1, MPHOSPH6, MPP3, MPZ, MPZL3, MRNIP, MRO, MSI2, MSRB3, MTFR1, MTG2, MTHFSD, MTMR11, MTMR3, MTMR9, MVB12B, MVP, MYH14,
MYH9, MYL12B, MYO10, MYO5A, MYO5B, MYO7B, MYOF, MYOZ1, MYRFL, MYT1, NAA20, NADK, NADSYN1, NAMPT, NAT8, NAT9, NAXD, NBEA, NCOA1, NCOA3, NCOA7, NDUFAF1, NEBL, NECAB3, NECAP1,
NEDD4L, NEO1, NHERF1, NIBAN2, NIPA1, NIPAL1, NIPAL2, NIPAL3, NISCH, NKIRAS1, NOMO3, NPAS1, NPC1, NPEPL1, NPEPPS, NPHP3, NPLOC4, NQO1, NQO2, NRBP1, NSF, NSMF, NT5C2, NUDT9, NUMB,
OPN3, OR2AT4, OR6C74, OS9, OSER1, OSGIN1, OTUD5, OTUD7B, P2RY6, P3H2, PACSIN2, PANX2, PARD3B, PARP3, PCDH11Y, PCDH20, PCDHB14, PCDHB16, PCED1A, PCED1B, PCID2, PCYOX1, PDE4D, PDZD2, PELO,
PEPD, PEX13, PEX19, PFDN1, PGAP3, PGBD2, PGGHG, PGPEP1, PHC3, PHGDH, PHKA1, PHKB, PHLDA3, PIAS2, PIGG, PIGH, PIGN, PIGY, PIK3CB, PILRA, PINK1, PIP4K2C, PIR, PKN2, PKNOX1,
PLA2G12A, PLEKHH1, PLEKHM3, PLGRKT, PLK2, PLK3, PLPPR2, PMEPA1, PNPO, PODNL1, POFUT2, POLD4, POLR3E, POMGNT1, POMP, PORCN, PPARD, PPCS, PPFIBP2, PPM1D, PPM1K, PPM1M, PPME1, PPP2CB, PPP2R2A,
PPP2R2C, PPP2R2D, PPP2R5B, PPP6R1, PPP6R2, PPT1, PRDX1, PRDX5, PRG2, PRICKLE1, PRKAA1, PRKAR1B, PRKCA, PRKX, PROM2, PRRC2B, PRSS27, PSD4, PSEN2, PSMB1, PSMC4, PSMC5, PSMD11, PSMD13, PSMD2,
PTGFR, PTGR1, PTPRB, PTPRG, PTPRK, PTPRR, PTS, PURA, PYURF, QSOX1, QTRT1, RAB10, RAB12, RAB15, RAB18, RAB3GAP1, RAB5IF, RAB7A, RABEP2, RABGAP1, RALB, RAMAC, RAPGEF1, RAPGEFL1, RARS2,
RBM19, RBM24, RBM47, RCL1, RDH11, RDX, REEP5, RELCH, RELL2, REXO2, RFPL2, RGL2, RGPD1, RGS17, RGS5, RHBDF1, RIC1, RIDA, RILPL1, RLN1, RMDN3, RNASE7, RNF103-CHMP3, RNF11, RNF114,
RNF123, RNF14, RNF146, RNF149, RNF215, RNF216, RNF224, RNF24, RNF41, ROM1, RORC, RPS27L, RPS6KC1, RPS6KL1, RRBP1, RRM2B, RSF1, RTCB, RTN4, RWDD2B, RXRA, RYR2, SBF2, SC5D, SCN3A,
SCNN1A, SCPEP1, SCRN2, SCYL2, SEC11C, SEC31A, SEC31B, SEL1L3, SELENBP1, SELENOO, SEMA6A, SENP5, SERAC1, SERINC3, SERINC5, SERTAD1, SERTAD2, SESN1, SFMBT2, SFTPA2, SGMS1, SGSH, SGSM3, SH3BP4, SH3D19,
SH3GLB2, SH3YL1, SHC1, SHISA4, SHROOM3, SHTN1, SIN3B, SIRPB2, SIRT2, SIRT7, SKIL, SLC12A7, SLC12A8, SLC17A5, SLC18A2, SLC19A2, SLC20A2, SLC22A23, SLC22A3, SLC22A5, SLC25A17, SLC25A20, SLC25A23, SLC25A30, SLC26A1,
SLC26A11, SLC30A6, SLC35G1, SLC38A1, SLC38A6, SLC38A7, SLC39A11, SLC39A9, SLC3A2, SLC41A2, SLC41A3, SLC47A2, SLC48A1, SLC5A12, SLC6A11, SLC7A11, SLC9A1, SLC9A7, SLC9D1, SMAD3, SMAD7, SMAD9, SMAP1, SMG7, SMIM10L1,
SMIM14, SMIM20, SMIM38, SNAPC3, SNIP1, SNTB2, SNX1, SNX19, SNX25, SNX30, SOCS6, SOD1, SOS2, SPATA18, SPATA20, SPATS2, SPDYA, SPECC1L, SPG7, SPINT2, SPPL2A, SPRED3, SPRING1, SPRY4, SPRYD4,
SPRYD7, SPTAN1, SPTBN2, SPTLC1, SQSTM1, SREK1IP1, SRP14, SRPK3, SRXN1, ST3GAL1, ST3GAL3, STAT3, STEAP2, STIM1, STK26, STK40, STON1, STX3, STX4, STXBP1, SUFU, SUPT6H, SUSD6, SV2C, SYNGR1,
TAC4, TAF13, TALDO1, TAOK3, TAPT1, TARS3, TAX1BP1, TBC1D22A, TBC1D7, TBC1D9B, TBKBP1, TBL2, TBX3, TBXAS1, TCAIM, TCTA, TDRP, TEF, TENT4B, TEP1, TERF2IP, TET2, TFAP2C, TFAP2E, TFE3,
TGFBR3, THNSL2, THRB, TIGAR, TKT, TLE1, TLN1, TM9SF4, TMC1, TMC6, TMED2, TMED9, TMEM131, TMEM131L, TMEM135, TMEM140, TMEM14A, TMEM164, TMEM184A, TMEM229B, TMEM259, TMEM38A, TMEM38B, TMEM40, TMEM41A,
TMEM59, TMEM62, TMEM63A, TMEM63C, TMEM67, TMEM92, TMEM9B, TMOD2, TMOD3, TMPRSS13, TMPRSS2, TNFRSF10A, TNFRSF10B, TNFRSF10D, TNFRSF12A, TNFRSF1A, TNFRSF21, TNFRSF25, TNFSF15, TNK2, TOLLIP, TOM1, TOM1L2, TOR1AIP1, TOR1AIP2,
TP53INP1, TP53INP2, TRAF4, TREML4, TREX1, TRIAP1, TRIM13, TRIM16, TRIM33, TRIM4, TRIM41, TRIM73, TRIP4, TRMU, TRPC4AP, TSG101, TSPAN3, TTC39A, TUBG2, TXLNA, TXN2, TXNRD1, TYW1, TYW2, UBAP1,
UBE2A, UBE2E2, UBE2F, UBE2H, UBL3, UBL4A, UGDH, UGT1A6, UGT1A7, UGT2B15, UGT2B17, ULK1, UNC119, UNC13B, UNC45A, UNKL, USB1, USP32, USP35, USP40, USP43, USP5, USP54, USPL1, UTS2B,
VAC14, VCF1, VCP, VEGFA, VEGFD, VMA12, VMP1, VN1R1, VPS16, VPS37A, VPS39, VPS53, VPS8, VSIG10L, WASHC2A, WDR26, WDR91, WHRN, WWC1, WWC2, WWC3, WWP1, WWP2, XPC, XPNPEP1,
XPO6, YPEL5, YWHAG, ZBTB11, ZBTB43, ZC3H12A, ZCCHC10, ZCCHC4, ZDHHC14, ZDHHC7, ZFAND3, ZFAND5, ZFPM2, ZFYVE1, ZFYVE27, ZKSCAN1, ZKSCAN2, ZMAT3, ZMIZ2, ZMPSTE24, ZNF117, ZNF134, ZNF143, ZNF229, ZNF276,
ZNF322, ZNF35, ZNF41, ZNF436, ZNF461, ZNF512, ZNF513, ZNF528, ZNF582, ZNF654, ZNF746, ZNF79, ZNF800, ZP3, ZPR1, ZSCAN12, ZSCAN18, ZSCAN30, ZSCAN32, ZSWIM7

Down-regulated or lower (1695):
AAAS, AARS1, AARS2, AATF, ABCB10, ABHD10, ABI2, ABLIM1, ABRACL, ABT1, ACAA2, ACACB, ACAD8, ACBD7, ACD, ACLY, ACOD1, ACOT9, ACP3, ACSM1, ACSM3, ACTL10, ACTL6A, ACTL8, ACTN1,
ADAMTS15, ADAR, ADAT1, ADCY1, ADGRB2, ADH1C, ADI1, ADISSP, ADM2, ADNP, ADORA2B, ADSL, AFG3L2, AGAP2, AGFG2, AIF1L, AJUBA, AK4, AKAP1, AKAP7, AKNA, ALDH16A1, ALDH18A1, ALDH1A3, ALDH1B1,
ALDH4A1, ALDH5A1, ALDH9A1, ALG10B, ALOXE3, ALPK3, AMOT, AMOTL2, ANAPC1, ANG, ANKRD10, ANKRD36B, ANKUB1, ANLN, ANP32B, ANP32E, ANXA5, AP1S2, AP4M1, APEX1, APEX2, APLN, APOBEC3B, APOL3, ARHGAP10,
ARHGAP11A, ARHGAP19, ARHGAP26, ARHGAP28, ARHGEF2, ARHGEF26, ARHGEF39, ARID5B, ARL3, ARL4A, ARL6IP1, ARMCX4, ARPIN-AP3S2, ARRDC2, ARSG, ASAP3, ASF1B, ASNS, ASPM, ASPNAT, ASRGL1, ASTN1, ASXL1, ATAD2, ATAD3A,
ATAD3B, ATP2C2, ATP4A, AUNIP, AURKA, AURKB, AVIL, B2M, B3GLCT, B3GNT8, B4GAT1, BAG5, BAHCC1, BAIAP3, BAZ1B, BCAP29, BCAR3, BCKDHB, BCL11B, BCL2L11, BCL2L12, BDH1, BEND3, BEND4, BEST3,
BEX3, BHLHA15, BHLHE40, BICD2, BIRC3, BIRC5, BLM, BLMH, BLTP3A, BMAL1, BMF, BMP8A, BMX, BOLA1, BORA, BRCA1, BRCA2, BRD3, BRI3BP, BRINP3, BRIP1, BRME1, BTBD3, BTN3A1, BTN3A2,
BTN3A3, BUB1, BUB1B, BUB3, BUD13, BZW2, C12orf75, C17orf58, C17orf75, C18orf54, C1orf174, C1QL1, C1QL4, C1R, C20orf96, C21orf58, C2orf81, C4orf46, C5orf34, C9orf40, CA12, CACYBP, CADPS2, CALM3, CALU,
CAMKK2, CAMSAP1, CAPN15, CAPN5, CAPRIN1, CARD10, CARHSP1, CARS1, CARS2, CBFB, CBLN2, CBX1, CBX2, CBX5, CC2D2A, CCDC15, CCDC163, CCDC18, CCDC28B, CCDC34, CCDC57, CCDC74A, CCDC77, CCHCR1, CCM2,
CCNA2, CCNB1, CCNB1IP1, CCNB2, CCNF, CCSAP, CCT4, CD24, CD47, CD82, CD9, CDA, CDC14A, CDC20, CDC25A, CDC25B, CDC25C, CDC42EP4, CDC42EP5, CDC45, CDC6, CDC7, CDCA2, CDCA3, CDCA4,
CDCA5, CDCA7, CDCA7L, CDCA8, CDH19, CDHR5, CDK1, CDK11B, CDK2, CDK4, CDK5RAP2, CDK6, CDKL1, CDKN1B, CDKN1C, CDKN2C, CDKN3, CDPF1, CDR2, CDT1, CDYL, CEBPG, CENPA, CENPE, CENPF,
CENPH, CENPI, CENPK, CENPL, CENPM, CENPO, CENPP, CENPQ, CENPU, CENPW, CEP120, CEP128, CEP131, CEP192, CEP41, CEP55, CEP57, CEP72, CEP76, CEP78, CERS1, CFAP119, CFAP20, CFAP20DC, CHAC1,
CHAF1A, CHAF1B, CHAMP1, CHCHD3, CHD3, CHD4, CHDH, CHEK1, CHEK2, CHRAC1, CHRNA5, CHST10, CHTF18, CHTOP, CIP2A, CKAP2, CKAP2L, CKAP5, CKLF, CKMT1A, CKS1B, CKS2, CLBA1, CLIC4, CLN6,
CLSPN, CMC2, CMPK2, CMSS1, CNKSR2, CNOT8, CNOT9, CNTLN, CNTN2, CNTNAP2, CNTROB, COL19A1, COMMD4, COPS3, COQ2, COQ7, CORO1A, CPA4, CPOX, CPSF3, CRACR2B, CREB3L2, CREB3L4, CRIP2, CRYBG1,
CS, CSE1L, CSGALNACT1, CSTF1, CSTF2T, CTCF, CTDSP2, CTPS2, CTSV, CUL7, CWF19L1, CXCL11, CXorf38, CXXC1, CXXC4, CYB5B, CYP1A2, CYP2J2, CYP4V2, CYTH1, D2HGDH, DAND5, DARS2, DAXX, DAZAP1,
DBF4, DBF4B, DCAF12, DCAF15, DCAF16, DCK, DCLRE1A, DCLRE1B, DCP2, DCPS, DCTPP1, DCXR, DDAH1, DDC, DDHD2, DDIAS, DDX11, DDX24, DDX39A, DDX39B, DEGS2, DEK, DENND3, DEPDC1, DEPDC1B,
DGAT2, DGCR8, DHDDS, DHFR, DHRS11, DHRS2, DHRS9, DHTKD1, DHX33, DHX8, DIAPH1, DIAPH3, DIPK2A, DKK1, DLAT, DLGAP5, DLST, DLX1, DMBX1, DNA2, DNAH3, DNAJB5, DNAJC22, DNAJC9, DNASE1L1,
DNMT1, DNMT3B, DONSON, DOT1L, DPYSL2, DPYSL3, DRC4, DSCC1, DSE, DSEL, DSN1, DTD1, DTL, DTX3L, DTX4, DTYMK, DUSP15, DUSP4, DUSP9, DUT, DYNC2I2, DZIP1L, E2F1, E2F2, E2F7,
E2F8, EBF2, EBF3, EBNA1BP2, ECI2, ECT2, EEIG2, EFCAB11, EFR3B, EHBP1L1, EHD4, EIF3C, EIF4A3, EIF4B, EIF4EBP1, EIF4EBP2, ELF4, ELMO2, ELOA, ELOVL5, ELOVL6, EMC9, EME1, EMP2, ENKD1,
ENPP3, ENTPD1, EPB41L2, EPHA5, EPHB6, EPOP, EPOR, ERBB3, ERCC6L, ERLIN1, ESCO2, ESPL1, ESRP1, ESYT1, ETV1, EWSR1, EXO1, EXOSC10, EXOSC2, EXOSC8, EXTL2, EZH2, F2R, F3, F5,
FA2H, FAABTP, FAAP24, FADS2, FAHD2A, FAM107A, FAM107B, FAM111B, FAM161A, FAM168A, FAM174B, FAM246C, FAM53C, FAM81A, FAM86B1, FANCA, FANCB, FANCC, FANCD2, FANCE, FANCG, FANCI, FANCM, FASN, FASTKD5,
FBL, FBLN2, FBXL6, FBXO16, FBXO4, FBXO46, FBXO5, FCHSD2, FDPS, FEN1, FEZF1, FGB, FGF21, FGFR1, FGFR3, FGFR4, FHOD1, FIGNL1, FIRRM, FITM2, FKBP11, FKBP1B, FKBP5, FKBPL, FMNL3,
FN3KRP, FOXM1, FOXO1, FOXRED1, FRAS1, FRAT2, FSBP, FSCN1, FSIP1, FUBP1, FUS, FUT3, FUZ, FZD4, FZR1, G2E3, G3BP1, G3BP2, GAGE10, GALK1, GALNT12, GALNT3, GANC, GARS1, GART,
GAS2L3, GBP1, GCAT, GCH1, GCHFR, GCNT1, GCSAM, GCSH, GDF11, GDI2, GEMIN4, GEN1, GET1, GGCT, GGH, GH2, GHDC, GINS1, GINS2, GINS3, GINS4, GJB1, GJD3, GK, GLB1L2,
GLDC, GLO1, GLOD4, GLRX2, GLS2, GLYATL1, GMCL1, GMNN, GMPS, GNA13, GNAI3, GNB4, GNMT, GNPNAT1, GOLT1A, GON7, GP1BA, GPANK1, GPC2, GPC4, GPR161, GPR18, GPR62, GPRC6A, GPRIN1,
GPSM2, GPT2, GPX8, GRB7, GREB1, GRIN2A, GRIN2C, GRK2, GRK6, GRPEL2, GSDMD, GSTCD, GTF3C2, GTPBP2, GTPBP3, GTSE1, GUSB, GVQW3, H1-0, H1-10, H1-5, H2AX, H2AZ1, H2AZ2, H2BC11,
H3-3B, H3C7, H4C15, HACD2, HACL2, HADH, HAGHL, HASPIN, HAT1, HAUS1, HAUS2, HAUS3, HAUS4, HAUS5, HAUS7, HAUS8, HBZ, HEBP2, HELLS, HERPUD1, HES4, HILPDA, HIP1, HIRIP3, HJURP,
HLA-DMB, HMG20B, HMGB1, HMGB2, HMGB3, HMGN1, HMGN2, HMMR, HNRNPA0, HNRNPA1, HNRNPAB, HNRNPD, HNRNPF, HNRNPH3, HNRNPK, HNRNPM, HNRNPU, HNRNPUL1, HNRNPUL2, HOMER2, HOOK2, HPGD, HPRT1, HPS4, HROB,
HSD11B2, HSD17B11, HSPA12B, HSPA8, HTRA1, IARS1, ICMT, IDH2, IFFO2, IFI35, IFIH1, IFIT1, IFNAR2, IFT122, IFT52, IGFLR1, IGSF9, IKBIP, IL32, ILF2, ILF3, IMMT, IMPACT, IMPDH2, INCENP,
INF2, ING1, ING3, INKA2, INO80C, INPP5B, INSIG1, INTS5, INTS7, IPO11, IPO9, IQGAP2, IQGAP3, IRF2BP2, IRS1, ISYNA1, ITGA2, ITPR3, IVNS1ABP, JADE1, JDP2, KANK2, KANSL1, KATNA1, KATNB1,
KAZALD1, KBTBD6, KCNC2, KCNJ12, KCNMA1, KCNS3, KCTD15, KDELR3, KDM1A, KDM2B, KHDRBS1, KHK, KHSRP, KIAA0040, KIAA0586, KIF11, KIF13B, KIF14, KIF15, KIF18A, KIF18B, KIF20A, KIF20B, KIF21B, KIF22,
KIF23, KIF24, KIF2C, KIF4A, KIFC1, KLF11, KLF13, KLF15, KLF4, KLF6, KLHDC7B, KLHDC9, KLK2, KMT5C, KNL1, KNOP1, KNSTRN, KNTC1, KPNA2, KREMEN2, LAMA1, LARGE2, LAS1L, LBR, LDHA,
LDHB, LETMD1, LFNG, LGALS3BP, LGI2, LHX2, LIAS, LIN9, LMBR1, LMNB1, LMNB2, LMO4, LNX1, LOC102724560, LONP1, LPCAT1, LRATD2, LRIG1, LRR1, LRRC10B, LRRC20, LRRC3, LRRC45, LRRCC1, LRRK2,
LSM8, LUC7L2, LUZP1, LYPLA1, LZTFL1, MAD1L1, MAD2L1, MAF, MAGEA1, MAGEA9B, MAGED1, MAGED2, MAGEF1, MAGOHB, MAOA, MAP2K6, MAP3K12, MAP3K20, MAP3K6, MAP4, MARCKS, MARS1, MARVELD3, MASTL, MAT2B,
MBTPS1, MCCC2, MCF2L, MCM10, MCM3, MCM3AP, MCM4, MCM5, MCM6, MCM7, MCM8, MCMBP, MDC1, MDH1, MED24, MEGF6, MEI1, MELK, MESD, MESP2, METAP1, METTL21A, METTL2B, METTL3, METTL8,
METTL9, MEX3A, MGAT5, MGLL, MGME1, MID1IP1, MIMS1, MINDY4, MIPEP, MIS18A, MIS18BP1, MITF, MKI67, MLEC, MLH1, MLLT6, MLYCD, MMAB, MMACHC, MMP1, MMP15, MMS22L, MND1, MNS1, MNX1,
MOCOS, MOCS1, MOGAT2, MORF4L2, MOV10, MPP3, MPZL2, MRE11, MRM1, MRPL16, MRPL30, MRPS25, MRPS26, MS4A6A, MSH2, MSH6, MSI1, MSL3, MSTO1, MTA2, MTARC1, MTCL2, MTFP1, MTFR2, MTHFD1,
MTHFD1L, MTHFD2, MTURN, MUSK, MXD3, MYBL2, MYBPC1, MYLK, MYO19, MYO1E, MYO5C, MYRF, MZT1, NAB1, NAF1, NAGA, NANP, NAP1L1, NAP1L3, NASP, NAV3, NCAPD2, NCAPD3, NCAPG, NCAPG2,
NCAPH, NCAPH2, NCOA6, NCR3LG1, NDC1, NDC80, NDE1, NDFIP2, NDRG2, NDRG4, NEIL3, NEK2, NEMP1, NETO1, NETO2, NEU3, NEURL1B, NFATC2IP, NFIB, NFKB2, NHLRC3, NIBAN1, NIF3L1, NKX3-1, NLGN2,
NLRC5, NLRP4, NMU, NOA1, NOD1, NOLC1, NONO, NPAT, NPFFR2, NPM1, NR2C1, NR2C2AP, NR3C2, NR4A1, NRARP, NREP, NRF1, NRGN, NRM, NRP1, NSD2, NSMCE4A, NT5DC3, NTHL1, NTNG2,
NUAK2, NUCKS1, NUDT1, NUDT11, NUDT15, NUDT2, NUDT21, NUDT3, NUDT4, NUF2, NUP107, NUP133, NUP155, NUP160, NUP188, NUP205, NUP214, NUP35, NUP37, NUP50, NUP62, NUP85, NUP88, NUP98, NUSAP1,
NXF1, NXT1, NXT2, OARD1, OAS3, OBP2A, OBSCN, ODAD4, ODF2, OGDHL, OIP5, OR51E1, OR51E2, OR5B2, ORC6, OSBPL3, OSGEP, OSGEPL1, OTULINL, OXNAD1, PA2G4, PABPC1, PABPC4, PAFAH1B3, PAGR1,
PAICS, PALMD, PAPSS1, PAQR4, PARD6G, PARM1, PARP1, PARP10, PARP12, PARP2, PARPBP, PATZ1, PAXIP1, PBK, PCDHB5, PCDHB6, PCDHGA9, PCIF1, PCK2, PCLAF, PCMT1, PCNA, PCSK4, PCYT2, PDE4DIP,
PDGFRL, PDIA4, PDIA6, PDK3, PDPK1, PDSS1, PDXK, PDZRN3, PELI3, PEMT, PEX2, PFAS, PFKP, PFN2, PGA3, PGC, PGP, PGRMC1, PHACTR4, PHB2, PHGDH, PHLDA1, PHLDB1, PHLPP1, PHYHD1,
PI4K2B, PIF1, PIGC, PIGV, PIK3AP1, PIKFYVE, PIMREG, PINX1, PKMYT1, PKN1, PKN3, PKP1, PKP2, PLA1A, PLA2G5, PLCB3, PLCG1, PLCXD1, PLD2, PLEKHA2, PLEKHF1, PLEKHG2, PLEKHG4, PLIN4, PLK1,
PLK4, PLP2, PLPP1, PMAIP1, PMM1, POC1A, PODXL, POGLUT2, POLA1, POLA2, POLD1, POLD3, POLE, POLE2, POLE3, POLK, POLR1A, POLR1B, POLR1E, PPARGC1B, PPCDC, PPIF, PPIH, PPM1G, PPOX,
PPP1CC, PPP1R3G, PPP2R3B, PPRC1, PPY, PRADC1, PRC1, PRDM4, PRIM1, PRIM2, PRIMA1, PRIMPOL, PRKAR2B, PRKCD, PRKDC, PRMT7, PROSER1, PRPF4, PRPS1L1, PRPS2, PRPSAP1, PRR11, PRR15L, PRR3, PSAT1,
PSIP1, PSMC3, PSMC3IP, PSME1, PSME2, PSME3IP1, PSMG1, PSPC1, PSPH, PSRC1, PTBP1, PTGES3, PTK2B, PTK7, PTMA, PTPRA, PTTG1, PXDN, PYCR1, PYDC1, PYGL, RAB11FIP4, RAB27A, RAB27B, RAB33B,
RAB3D, RAB3IP, RACGAP1, RAD18, RAD21, RAD51, RAD51AP1, RAD51C, RAD51D, RAD54B, RAD54L, RADIL, RALGAPA2, RAN, RANBP1, RANGAP1, RANGRF, RAP1GAP2, RARB, RARG, RASA3, RBBP4, RBBP5, RBBP7, RBBP8,
RBBP9, RBFA, RBFOX2, RBM12, RBM12B, RBM14-RBM4, RBM3, RBM8A, RBMX, RBMXL1, RCC1, RCC2, RCCD1, RCN1, RCN3, RDH13, RDM1, RECQL4, REEP4, REPS2, REXO5, RFC2, RFC3, RFC4, RFC5,
RFWD3, RFX2, RFX6, RFXAP, RGS3, RHEB, RHNO1, RHOBTB3, RIPOR2, RMI2, RNASEH2A, RNASEH2B, RNASET2, RNF125, RNF144A, RNF26, RNF5, RPA3, RPL3L, RPL5, RPRD2, RPUSD2, RRAD, RRH, RRM1,
RRM2, RRP1B, RTKN, RTKN2, RTL10, RTL6, RUMY1, RUMY2, RUNX2, RUSC1, RUVBL1, S100PBP, SAAL1, SACK1D, SAFB, SAFB2, SAMHD1, SAP130, SAP30, SAP30L, SAPCD2, SARM1, SARNP, SARS1, SART3,
SCARA3, SCD, SCGB1D2, SCLY, SCO2, SCUBE1, SDHA, SEC16A, SEC22C, SEC24D, SECTM1, SELENOK, SELENOP, SEMA3G, SEMA4C, SEMA4D, SEMA6D, SEPHS1, SEPTIN11, SEPTIN3, SEPTIN6, SERBP1, SERPINB6, SESN3, SET,
SETDB1, SF1, SF3B2, SF3B3, SFI1, SFPQ, SFR1, SFTPA2, SFXN2, SFXN3, SGF29, SGO1, SGO2, SH3D19, SH3PXD2B, SHANK3, SHCBP1, SHMT2, SHPK, SHROOM1, SIGLEC15, SIN3A, SIPA1L1, SIVA1, SIX1,
SKA1, SKA2, SKA3, SLAIN1, SLBP, SLC16A1, SLC16A3, SLC16A6, SLC1A4, SLC1A5, SLC25A10, SLC25A15, SLC25A19, SLC25A21, SLC25A3, SLC25A40, SLC25A5, SLC27A3, SLC29A1, SLC29A2, SLC31A1, SLC35D4, SLC35F2, SLC37A4, SLC38A1,
SLC39A14, SLC39A4, SLC39A8, SLC43A1, SLC45A3, SLC52A3, SLC66A3, SLC6A9, SLC71A2, SLC7A1, SLC7A2, SLC7A5, SLC8A1, SLCO5A1, SLF1, SLITRK2, SMAGP, SMARCB1, SMARCE1, SMC1A, SMC4, SMG6, SMIM13, SMOC2, SMPD4,
SMTN, SMYD2, SNAPC4, SND1, SNRNP40, SNRPD2, SOAT1, SOAT2, SORBS2, SOX11, SOX13, SOX4, SOX9, SP4, SP8, SPAG5, SPATA33, SPC24, SPC25, SPCS3, SPDEF, SPDYE3, SPHK1, SPIN4, SPSB3,
SPTLC2, SPTSSA, SQOR, SREBF1, SRGAP2, SRGAP2B, SRRM1, SRRT, SRSF1, SRSF2, SRSF3, SRSF7, SSR3, SSRP1, SSX4, STARD13, STC2, STIL, STK10, STMN1, STRIP2, STT3A, STUB1, STX10, STXBP6,
STYXL2, SUGP2, SUMO2, SUOX, SUSD2, SUV39H1, SUV39H2, SYNE2, SYT4, SYTL1, SYTL4, TACC1, TACC2, TACC3, TADA2A, TAF15, TAF6L, TAFA4, TAFAZZIN, TAGLN2, TANK, TBC1D2, TBC1D31, TBC1D8, TBCCD1,
TBL1X, TBXA2R, TCEAL6, TCEAL8, TCEAL9, TCF19, TCF7L1, TCF7L2, TCOF1, TCTN2, TDP1, TDRD1, TEAD2, TEAD4, TEDC1, TEDC2, TELO2, TENT4A, TENT5C, TERT, TEX10, TEX30, TFAM, TFAP4, TFDP1,
TFDP2, TGM3, THAP10, THOC3, THOC6, THOP1, THRA, THYN1, TICRR, TIGD5, TIMELESS, TIMM10, TIMM44, TIMM8A, TIMP3, TIPE1, TK1, TK2, TLCD3A, TLN2, TLNRD1, TM4SF1, TMCC3, TMEM106C, TMEM107,
TMEM109, TMEM143, TMEM14B, TMEM154, TMEM156, TMEM179, TMEM187, TMEM201, TMEM209, TMEM231, TMEM237, TMEM52, TMEM60, TMEM97, TMPO, TMSB15B, TMSB4X, TMT1A, TNFAIP3, TNFRSF19, TNPO2, TNS2, TNS3, TOE1, TOMM20,
TOMM40, TONSL, TOP1MT, TOP2A, TOP3A, TOPBP1, TOR3A, TOX2, TOX3, TOX4, TP53, TPD52L2, TPGS2, TPM4, TPX2, TRA2A, TRA2B, TRAIP, TRERF1, TRIB3, TRIM11, TRIM2, TRIM25, TRIM28, TRIM45,
TRIM46, TRIM49D2, TRIM54, TRIM56, TRIM59, TRIM68, TRIML2, TRIOBP, TRIP13, TROAP, TSEN15, TSFM, TSPAN6, TTC19, TTF2, TTI1, TTK, TTL, TTLL1, TTLL10, TTLL4, TUBA1A, TUBA1B, TUBA3D, TUBA3E,
TUBB, TUBB4B, TUBG1, TUBGCP3, TULP3, TUSC3, TWIST1, TXNDC11, TXNDC12, TXNRD3, TYMS, UACA, UBAC1, UBAP2, UBE2C, UBE2T, UBR7, UCHL5, UCK2, UGT2B11, UHRF1, ULBP1, UMPS, UNC119B, UNC5A,
UNG, URB2, USP1, USP18, USP22, USP36, UTP4, UXT, VAPB, VASH2, VCF2, VDR, VIM, VKORC1, VLDLR, VRK1, VSIG2, VSIR, WARS1, WARS2, WBP11, WDHD1, WDR31, WDR54, WDR6,
WDR62, WDR76, WDR82, WDR90, WEE1, WRAP53, WWOX, WWTR1, XBP1, XIRP1, XRCC1, XRCC2, XRCC3, XRCC5, YARS1, YEATS2, YEATS4, YWHAH, YWHAQ, YY1, ZBED3, ZBED8, ZBTB8A, ZC3H10, ZC3H4,
ZDHHC13, ZFP36L2, ZGRF1, ZIK1, ZMYM1, ZNF107, ZNF232, ZNF239, ZNF273, ZNF367, ZNF385B, ZNF395, ZNF462, ZNF496, ZNF511, ZNF551, ZNF552, ZNF587B, ZNF595, ZNF608, ZNF620, ZNF639, ZNF648, ZNF681, ZNF689,
ZNF695, ZNF697, ZNF714, ZNF724, ZNF726, ZNF730, ZNF738, ZNF775, ZNF792, ZNF813, ZNF827, ZNF85, ZNF850, ZNF93, ZPLD1, ZSCAN4, ZW10, ZWILCH, ZWINT, ZXDC

Gene set: GSE48812 9 V 5 SULFORAPHANE HUMAN
Study: GSE48812
